Set: Glycoprotein Dominated 2013-2016 Outbreak GSE84865 3
Species: Homo sapiens
Database: Enrichr library RNAseq Automatic GEO Signatures Human
Study: GSE84865
Set type: genes differentially expressed between conditions of a GEO RNA-seq study

Up-regulated or higher (250):
MRE11 SPDYE2 KIAA1586 FZD3 LIMK2 ZNF155 RASA4CP NBPF3 ACP6 CCDC159 KBTBD4 PIGG NBPF25P ATP23 SLC24A2 FAM174A EIF4E ANKRD30BL UMPS WRAP73 DOCK8-AS1 FANCI TRGV8 RP11-120K18.3 AHSA2P
YES1P1 FAM131A NBPF9 NUTM2D ASRGL1 CLDN14 MARVELD3 EEF1DP3 CCDC150 RSAD2 GOLGA6L5P SOCS5 RTP4 SPECC1L-ADORA2A ZNF552 DHX35 NT5C3A TRAPPC12 RNF8 BLM SPRYD4 ARMCX4 GTF2H2C EP400P1 FAM86B3P
MTCO1P11 PNPLA1 DNAJB13 LYSMD1 BIVM TMEM160 RELL2 RP11-295P9.13 AC241585.1 TMEM120B CPT1B TADA2A SRRD ABHD17A CTB-134H23.3 LETM2 TRIM17 BICDL1 ZNF775 MOV10 MTERF1 PDZD9 GDPD5 RP11-213G2.3 TBP
SH3GL1P1 IGHMBP2 ANKRD36 ZNF627 EXOSC3 PHKA2 DDX52 ATCAY IFT70B VWA7 ZNHIT6 DNHD1 GRAP CMPK2 BTN2A3P POLG2 RPL3P1 TIMM21 PRKAB1 E2F5 ZC3HC1 BLOC1S5-TXNDC5 ZXDA TRIM56 SCAND2P
ZBTB48 ADAT2 MACROH2A2 KBTBD3 SZT2 DUSP28 P4HA2 GRIP2 SLX1A CH17-258A22.4 CFAP184 LMO7 ZNF71 ZC2HC1C ANKMY1 ZNF543 ZNF707 GTPBP3 YTHDC2 PARPBP SAP25 C12orf57 LRWD1 RPP14 VPS4A
WARS2 LTB4R2 ZCWPW1 DNAJB7 NR3C2 P3H1 CCDC142 PLEKHM1P1 ANKAR GUCY2C TMEM216 OSBPL5 AC109486.1 PPA2 CMTM1 ACAD11 TIGD5 VPS52 KANSL1L ZBTB49 LPIN3 GSTM3 GSPT2 STARD5 PSD
ZNF397 PFN1P2 RAB11FIP3 MAPK8IP3 CYP19A1 ALG9 C5orf63 IMMP1L ALDH1B1 CLBA1 SLC6A16 CCT6A2P UQCRFS1P1 RCN1P2 TOX2 CCNA1 ZWILCH RP11-12J10.3 MRM3 AIRIM FBXL2 AL513122.2 SENP1 POLR3A ZRANB3
ATP5PDP4 ZC3H12B ZNF764 RASAL3 FCHSD1 CNTNAP1 FASTKD2 FGD1 HTR5BP TYMS TTC14 FAN1 CYTH3 SPDYE16 TOP6BL XTBD1 ZNF383 CTD-2192J16.20 FNTB MSH5 ZNF614 AK1 ZNF830 RP11-454F8.2 COMMD1
TCTN2 IDH2 LCA5 AF011889.5 DENND6A ZNF283 FAM43A GPRASP1 MTFR1L CCNB2 PDE1B SMG1P5 OTUD7B AP1M1 TAF1C OR2A9P ZNF701 ZNF35 SLC35D4 ZGLP1 RAB40C MTERF3 CYB561D1 NEK11 ETFBKMT
P2RX5-TAX1BP3 ATAT1 PMS2CL ITIH5 ACAD10 SP140 RP11-887P2.3 OAF TMEM220 WDR4 FAM9C RP5-966M1.6 AC006116.20 SFI1 ZNF613 ZCCHC9 KDM8 DPCD NECTIN4 NOMO3 AJM1 ZKSCAN4 TTC19 ARHGEF10 ATP7B

Down-regulated or lower (250):
AATF ABC13-48559800H2.1 AC004980.9 AC069368.3 AC090498.1 AC127070.1 AIF1 AKR1B1 ALDH9A1 ANAPC11 AP2S1 APOA2 APOC1 ARL2 ATG3 ATG4C ATP5F1E ATP5IF1 ATP5MC2 ATP5MK ATP5PB ATP5PF ATP5PO ATP6V1F ATP6V1G1
B2M BAG4 BCL2L2-PABPN1 BRK1 BTF3 BUD31 C19orf53 CALM2P2 CASP2 CBX1 CBX3 CCL26 CD47 CDC73 CDKN1B CH17-431G21.1 CHCHD1 CHCHD3 CHMP5 CIB1 CLINT1 CMC4 CNPY3 COMMD3 COPRS
COX16 COX4I1 COX5B COX6A1 COX7A2 COX7C COXFA4 CPSF7 CTD-2207O23.3 CYSTM1 DCTN3 DNAAF2 DUSP3 DYNLT1 ECM1 EDF1 EEF1D EIF4EBP3 ERH EVI2A EVI2B EXOC2 FANCL FAU FKBP3
FUNDC1 GABARAP GCHFR GOLPH3 GPSM3 GS1-124K5.12 H2AC16 H2AZ1 H3-3A HADHB HAX1 HECA HIGD2A HYAL3 ISCA2 JKAMP JTB LAMTOR1 LAMTOR4 LGALS3BP LY96 MBD6 MDH1 MED14 MED21
MED4 MICOS13 MIF MKKS MOSPD3 MRPL16 MRPL40 MT-ND3 MT-ND4L MTND1P23 MTRNR2L12 MTRNR2L8 MXD4 N4BP2L1 NACA NADK NDUFA1 NDUFA13 NDUFA3 NDUFB1 NDUFB10 NDUFB11 NDUFB2 NDUFC2 NDUFS6
NFKBIB NGDN NME2 NONOP2 NPC2 NPEPPS NRSN1 NUP54 OST4 PABIR1 PARK7 PDHX PET117 PHC1 PHF1 PIGK PINK1 PIP4P2 POC1B-GALNT4 PPIA PPP2R3C PRDX4 PRR13 PSMA7 PSME2
PSMG2 PYGO2 RAB12 RAB28 RAB38 RAMP1 RANGRF RAVER1 RBIS RBM27 RBM8A RBMX2 RELA RHEB RNASEK ROMO1 RPL11 RPL12 RPL24 RPL27 RPL28 RPL31 RPL34 RPL35A RPL37
RPL37A RPLP2 RPRD2 RPS13 RPS14 RPS27 RPS28 RPS9 SACK1A SAP18 SARNP SDHB SDHD SDR39U1 SF3B6 SIK1 SKAP2 SKP1 SLA SLC25A3 SLC38A2 SMDT1 SMN2 SNRPG SNW1
SPG21 SS18L2 STAG2 STAU1 STRA13 STRADB SUMO1 SUMO2 SWI5 SYF2 TAF11 TANK TBCA TEN1 TEX261 THOC7 TMA7 TMEM115 TMEM126A TMEM14C TMEM205 TMEM258 TMLHE TMUB2 TOMM34
TOMM5 TSC22D4 TSLIG1 UBA52 UBB UBE2A UBE2D3 UBE2L6 UBTD2 UBXN2B UCHL5 UGP2 UQCR10 UQCR11 UQCRB UQCRFS1 UQCRH UQCRQ VPS26A WDR83OS YPEL4 YWHAB ZNF518B ZNF8-ERVK3-1 ZNF821
